Organism: Homo sapiens
Source: Enrichr library LINCS L1000 Chem Pert
Set type: genes differentially expressed after treatment with a drug or compound
Resource: https://clue.io/

Up-regulated or higher (12):
AGXT ALDOB ATP1A1 CEP97 CHD3 ESR1 GLP2R IPO9 NALF2 PSMA7 PTK2B WASHC3

Down-regulated or lower (19):
- CHCHD7 (coiled-coil-helix-coiled-coil-helix domain containing 7)
- PPP2R5D (protein phosphatase 2 regulatory subunit B'delta)
- CRB1 (crumbs cell polarity complex component 1)
- CAV2 (caveolin 2)
- EYA2 (EYA transcriptional coactivator and phosphatase 2)
- MYDGF (myeloid derived growth factor)
- FUT1 (fucosyltransferase 1 (H blood group))
- KDSR (3-ketodihydrosphingosine reductase)
- CACNB1 (calcium voltage-gated channel auxiliary subunit beta 1)
- GZMK (granzyme K)
- GRN (granulin precursor)
- KCNJ12 (potassium inwardly rectifying channel subfamily J member 12)
- FZR1 (fizzy and cell division cycle 20 related 1)
- DCAF8 (DDB1 and CUL4 associated factor 8)
- USP6NL (USP6 N-terminal like)
- ADM (adrenomedullin)
- CAV1 (caveolin 1)
- ARHGAP35 (Rho GTPase activating protein 35)
- ADH5 (alcohol dehydrogenase 5 (class III), chi polypeptide)

Gene list: CPC006 PC3 6H-quinine hemisulfate salt monohydrate-10.0
